Cactin Dhx8 Srrm2 Assure GSE82070 2
Homo sapiens, Enrichr library RNAseq Automatic GEO Signatures Human

Study: GSE82070
Set type: genes differentially expressed between conditions of a GEO RNA-seq study

Up-regulated or higher (250):
A1CF, AC073052.1, ADAM20, ADAM20P1, ADAM21, ADAMTS1, AK3P4, AP5M1, ARID4A, ARIH1, ARRDC3, ARRDC4, ARSJ, ATG12, ATG14, ATG16L1, ATXN1L, BCL2L15, BDNF, BICD2, BIRC3, BMS1P22, BP-2171C21.4, BRD2, BTN2A1,
CCNL1, CCNT2, CDK11A, CEP164P1, CEP95, CHD2, CHMP1B, CHMP2B, CHRNA9, CITED2, CLDN12, CLK1, CLK3, CMYA5, COL11A2, CPEB2, CREBRF, CTB-134H23.3, CXCL8, DCAF4L1, DCUN1D2, DDX55, DIO2, DUSP1, DUXAP8,
DUXAP9, EAF1, EBLN2, EFNB2, ENTPD7, ESS2, FAM174A, FBXO30, FEM1C, FGD4, FGF18, FHIP2A, FNDC7, FTH1, GABARAPL1, GADD45A, GCNA, GFOD2, GPATCH3, GUCA1B, GULP1, HAVCR2, HEBP2, HECA, HSPD1P10,
ID4, IL12RB2, IL33R, IRS1, KANSL1, KCTD16, KDM3A, KDM5B, KITLG, KLHL24, KLHL28, KMT2E, KRT17, LA16C-60H5.7, LAMTOR3, LATS2, LCP1, LDLRAD4, LRIG2, LRIT3, LSMEM1, MAP1LC3B, MAP3K13, MAP3K9, MAPK7,
MB21D2, MBIP, MED17, MED6, METTL16, MIER3, MITF, MMP10, MTHFD2L, MTMR9, MYLK2, NBEAP3, NBPF10, NBPF12, NBPF9, NEK7, NFKBIZ, NHS, NOL8, NPR3, NR4A2, NRIP1, OSBPL2, OTUD7B, OVGP1,
PCDHA11, PCDHA12, PCDHA13, PDE4B, PDE7B, PGM2L1, PHB1P2, PHF12, PHKG1, PKMP3, PLAG1, PLEKHG1, PLPP3, PMAIP1, PNRC1, POC1B-GALNT4, PPP1R15A, PPP4R3A, PRKAB1, PRPF3, PSG1, PTP4A1, RAB5A, RALGAPA1P1, RASL11A,
RBAK, RBM7, RELN, RFTN2, RIGI, RIMBP3B, RIT1, RLF, RMND5A, RND3, RNF168, RNF19A, RP11-149F8.4, RP11-154P18.2, RP11-216M21.4, RP11-225N10.3, RP11-288H12.3, RP11-437B10.1, RP11-788A1.1, RPP14, RPS6KB1, RRH, RRN3P1, RSRC2, SCAF4,
SDCBP, SDE2, SECISBP2L, SFSWAP, SHOC2, SLC26A7, SLC2A3, SMCR8, SMG1P2, SNAPC1, SPATA2, SPOPL, SPTY2D1, SRSF4, STAM, SYF2, TBC1D26, TBR1, TCERG1, TM4SF1, TOGARAM1, TRIM52, TRIML2, TRPM7, TUBA1A,
TXNIP, TYW5, UHRF2, USP42, USPL1, VPS11, WASH5P, WASH6P, WASHC2A, WIPI2, YOD1, YPEL5, YTHDF2, ZBED6, ZBTB43, ZBTB49, ZBTB6, ZFP30, ZFP92, ZFYVE1, ZKSCAN8, ZNF12, ZNF160, ZNF184, ZNF221,
ZNF224, ZNF227, ZNF263, ZNF286B, ZNF3, ZNF304, ZNF317, ZNF320, ZNF329, ZNF404, ZNF410, ZNF432, ZNF468, ZNF473, ZNF484, ZNF597, ZNF616, ZNF699, ZNF791, ZNF84, ZNF841, ZRANB1, ZSCAN12, ZSCAN25, ZSCAN31

Down-regulated or lower (250):
SBSN, RPE65, H1-1, KNTC1, FBN2, TM9SF4, TMEM35B, TENM4, RFT1, ENC1, AFAP1L1, ITGA6, JAGN1, MSH5, SCARA3, ADCY1, LRR1, PIEZO1, CCN3, CTNNAL1, POLA2, SLC1A3, GPD2, PRKCA, MMP2,
ATP2B4, PTPRU, GJA1, ATP1A3, PLAU, C6orf89, FASN, ZNF185, COL13A1, RAB3B, ITGB1, RP11-958N24.1, DCBLD2, CCDC9B, COL8A1, CBS, NCLN, KRT15, SERPINE2, FLNB, MCM6, RELL1, TXNDC12, ADCY7, RUSF1,
SREBF1, HS2ST1, EXT2, PTX3, NDC1, SLC19A2, PHF2P2, CD151, KCNQ5, CHRDL1, DHRS2, ADCY3, DNM1, MFSD12, MRC2, CTSB, PLXNB2, LTBP2, SPCS1, PHTF2, KIAA1549L, DOCK4, PIGV, MARCHF4, SLC39A14,
COL6A3, LMF2, FGF1, STT3B, TENM2, FSTL1, TMEM43, EPHB2, FUT9, CAD, H2AC7, SLC1A4, TGM2, COL4A2, PTPRG, RECQL4, XYLT1, THY1, SLC7A11, CCDC14, ADAMTSL1, ESYT1, KCNN4, SLC1A5, RP11-572P18.1,
HSPA1B, NUP210, SHMT2, CA12, ENDOD1, PRLR, STEAP1, KRTAP2-3, TMEM97, CERS6, ANTXR2, GDPD5, AMIGO2, CCND1, BOP1, CSPG4, SLC43A3, CDH4, TRIM66, PLXNA2, FRMD6, CHTF18, PTPRF, CNTN1, SLC38A10,
ABCA2, SLC75A1, TNC, TEX261, SLC4A2, PODXL, PEAR1, CAV1, SIRPA, PDGFRB, MACF1, FADS1, PLCB3, MCAM, PCLAF, ITGA3, THSD7B, LTBP4, HACL2, RP1-34B20.21, SLC19A1, PKMYT1, DHCR24, DPYSL2, AXL,
SPTBN2, GALNT10, MYH15, MCM7, TIMP3, VARS1, MTHFD1, SGMS2, TFRC, VAT1L, TNS3, LAMC3, PROCR, MELTF, EPHB1, LAMA5, POLD1, ANO2, EGFR, KIAA1755, ADAMTS3, GPR39, SLC6A17, HHAT, LRRC20,
TMEM109, SDK1, KCNQ3, VCL, CDC45, EFR3B, ALCAM, NES, MAP1B, TSPAN4, TACC1, TRAM2, TWSG1, GALNT7, SLC39A10, IQGAP3, AGRN, ASPNAT, FREM2, GPAA1, PLEC, TK1, PDE3B, PCDH15, NCEH1,
MAN1A1, FMN1, CENPI, EMP1, STEAP3, SLC38A1, SORL1, CPOX, COL16A1, OSMR, FRAS1, EEF1A2, CACNA1H, FANCD2, CLCN5, NID1, ANOS1, ANTXR1, NEMP2, NPAS2, SLC29A1, DSCC1, CCN2, ALPK2, H4C9,
ITGA4, FLNC, SLC7A2, ST6GALNAC5, KCNG1, TFPI2, ITGB5, THBS1, NOTCH1, DZIP3, ADGRB2, PLXNA1, DNMT1, HSPG2, SIGMAR1, ITGA2, SYT16, ABHD2, GAA, TLR6, LBR, RRM2, LFNG, NETO1, ERLIN1
